# CPC005 PC3 24H-etoposide-10.0

Organism: Homo sapiens
Source: Enrichr library LINCS L1000 Chem Pert
Set type: genes differentially expressed after treatment with a drug or compound
Resource: https://clue.io/

Up-regulated or higher (18):
- APOE (apolipoprotein E)
- CEP164 (centrosomal protein 164)
- AHNAK (AHNAK nucleoprotein)
- ASRGL1 (asparaginase and isoaspartyl peptidase 1)
- LONP2 (lon peptidase 2, peroxisomal)
- ACAT2 (acetyl-CoA acetyltransferase 2)
- IL16 (interleukin 16)
- AURKA (aurora kinase A)
- IL22RA1 (interleukin 22 receptor subunit alpha 1)
- EPOR (erythropoietin receptor)
- GDI2 (GDP dissociation inhibitor 2)
- IGSF3 (immunoglobulin superfamily member 3)
- ADCY2 (adenylate cyclase 2)
- NOS3 (nitric oxide synthase 3)
- DPT (dermatopontin)
- PHKB (phosphorylase kinase regulatory subunit beta)
- BTF3P11 (basic transcription factor 3 pseudogene 11)
- ATXN10 (ataxin 10)

Down-regulated or lower (31):
EPHA3, STAT5B, CLTA, CCND2, ITGB5, OXCT1, RUVBL1, CIZ1, ODR4, ASB1, CACNB1, DAXX, SNTB2, CALM1, EIF4G1, PGRMC1, SZRD1, P4HA2, EPHA7, AAGAB, PRUNE1, CDC42, PHGDH, COL5A1, GSTA1,
SEC61A2, CD47, ATP5MJ, ATP9A, ARHGEF40, CSNK1A1
